Set: PDP1
Species: Homo sapiens
Database: Harmonizome dataset CM4AI KOLF21J CRISPRi Gene Perturbation Atlas
Description: pyruvate dehyrogenase phosphatase catalytic subunit 1. Pyruvate dehydrogenase (E1) is one of the three components (E1, E2, and E3) of the large pyruvate dehydrogenase complex. Pyruvate dehydrogenase kinases catalyze phosphorylation of serine residues of E1 to inactivate the E1 component and inhibit the complex. Pyruvate dehydrogenase phosphatases catalyze the dephosphorylation and activation of the E1 component to reverse the effects of pyruvate dehydrogenase kinases. Pyruvate dehydrogenase phosphatase is a heterodimer consisting of catalytic and regulatory subunits. Two catalytic subunits have been reported; one is predominantly expressed in skeletal muscle and another one is is much more abundant in the liver. The catalytic subunit, encoded by this gene, is the former, and belongs to the protein phosphatase 2C (PP2C) superfamily. Along with the pyruvate dehydrogenase complex and pyruvate dehydrogenase kinases, this enzyme is located in the mitochondrial matrix. Mutation in this gene causes pyruvate dehydrogenase phosphatase deficiency. Multiple alternatively spliced transcript variants encoding different isoforms have been identified.[provided by RefSeq, Jun 2009] (NCBI Entrez Gene Database, 54704)
Set type: gene perturbation
Association: gene-gene perturbation associations by differential expression of gene A following perturbation of gene B
Measurement: gene expression by RNA-seq

Increased expression (270):
CD274, DNASE1L2, TNNI2, SSTR1, ABHD16B, IL5RA, CLEC19A, HBA1, AIFM3, GDNF, SCNN1G, SSTR3, PECAM1, FGL1, TMEM176A, MAP3K7CL, GPR55, SLC26A4, SLC26A1, FBXL8, RXFP2, DUXB, IZUMO3, SERPINA12, MC4R,
CD1C, TMEM176B, RFPL2, BIRC7, MYL6, MAS1, HES2, GPAT2, SPAG6, KRTAP5-7, CCDC87, RNASE6, BTBD16, BTBD19, PODN, NPR3, GYS2, SP6, HAS1, MS4A15, CRH, PHYHIPL, TREML1, CRYGA, RHO,
IL2RG, ARMCX5-GPRASP2, SULT6B1, TMC3, OR4D9, NFE2, SPATA31G1, ERVW-1, CES4A, PTH1R, OTOS, CLDN16, CD300LF, VN1R1, DUSP8, KRT80, APOBEC3H, CYLC2, SPATA22, HTD2, EPOP, SPEGNB, KIF1C-AS1, CIMAP1B, H3-7,
H3C3, MYMK, TMEM225B, TMEM270, CBY2, ERFE, MYL11, DEPP1, ZNF705A, OSTN, DAO, CLDN9, CCDC17, C5orf52, LYRM9, PCDHA7, PCDHA1, TAS2R5, RNF151, PIGR, HLX, RNF17, OR8D4, FCGR2B, NPIPB8,
ZAR1L, BLNK, C7, NPFF, PIWIL3, SLC9A2, MIP, MIA, MYH13, LRIT3, NPIPB9, CFL1, PITX3, PCDHGB5, NIPAL4, CD52, ARG1, OXA1L, TRIM55, PCDHGA4, PCDHGA3, APBB1IP, LMOD2, IL19, TEKT5,
PLET1, GLT1D1, CTF1, ISLR, SEMG1, GNA15, EXTL1, BTNL3, ARR3, CXCR5, CYP1A2, KLF2, ITGAX, CHI3L1, TEX12, ILDR2, RGS8, CYP2D6, SLC25A34, EFCAB12, NMBR, ERVV-2, ERVV-1, WNT2, CLEC18A,
BTG4, CFP, CD28, CD27, LRRC15, UTS2B, ACCSL, VSTM1, TPPP2, GFRAL, B4GALNT2, RPGRIP1, CTSF, BCL2L15, CTRB1, BCL2A1, CHRFAM7A, KCNJ16, VSX1, ZMYND10, BOLL, ATP6V0D2, OR10G4, PRSS55, KCNJ15,
TMEM86A, NLRP11, APOL5, PRSS54, MAPK11, TGM6, ANGPTL3, AMER3, ECM1, PRG2, CARD9, SYTL4, AMPD1, CMTM2, LKAAEAR1, IRX5, TBC1D26, RP1, HHIPL2, ROM1, LRRC74A, FITM2, HYAL3, SDS, OTX1,
MCF2L, BACE2, ZNF576, ACTR2, KIFC1, C2CD2, C15orf61, ZC3H12A, CDK12, PTPN12, TOM1L2, DAZL, RYR3, DCUN1D2, SLC25A6, COX17, RPL3, GNAI2, VDR, ONECUT1, PLEKHB1, POSTN, TNFRSF19, SPDYE16, TIMM44,
TCEA3, FGF23, WIPF2, MTMR1, FRK, SRXN1, LGALS4, DCAF12L2, ANKRD11, ILF3, DDHD1, TUT1, PLBD2, PARD3, TRIM28, TLCD3B, MRPL50, LMBRD1, TARBP1, CRABP1, IGSF10, MUC4, CTSC, FBXO31, TM7SF2,
ARL6IP1, SPATA18, MRPL4, ZNF555, DNAJA3, JADE1, RPL41, APCDD1, DMGDH, BRD4, PHYKPL, GPR158, L3MBTL2, MEGF8, MARF1, TVP23C, ARHGDIG, PGD, PDE4B, SLC2A4RG

Decreased expression (123):
- SLC44A4 (solute carrier family 44 member 4)
- TICAM1 (TIR domain containing adaptor molecule 1)
- C1orf116 (chromosome 1 open reading frame 116)
- TMEM86B (transmembrane protein 86B)
- ANKRD42-DT (ANKRD42 divergent transcript)
- PIP5KL1 (phosphatidylinositol-4-phosphate 5-kinase like 1)
- SPDYE6 (speedy/RINGO cell cycle regulator family member E6)
- PHOSPHO1 (phosphoethanolamine/phosphocholine phosphatase 1)
- FLT3LG (fms related receptor tyrosine kinase 3 ligand)
- RFX4 (regulatory factor X4)
- OPRK1 (opioid receptor kappa 1)
- HGD (homogentisate 1,2-dioxygenase)
- HES4 (hes family bHLH transcription factor 4)
- KCNB1 (potassium voltage-gated channel subfamily B member 1)
- GLRA3 (glycine receptor alpha 3)
- GCKR (glucokinase regulator)
- CAPS (calcyphosine)
- FETUB (fetuin B)
- TIE1 (tyrosine kinase with immunoglobulin like and EGF like domains 1)
- SCAPER (S-phase cyclin A associated protein in the ER)
- EYA4 (EYA transcriptional coactivator and phosphatase 4)
- CD68 (CD68 molecule)
- CASP4 (caspase 4)
- AKT3 (AKT serine/threonine kinase 3)
- HEATR5A (HEAT repeat containing 5A)
- PCDHGA7 (protocadherin gamma subfamily A, 7)
- IGIP (IgA inducing protein)
- CLDN18 (claudin 18)
- RGCC (regulator of cell cycle)
- NRIP2 (nuclear receptor interacting protein 2)
- SMIM13 (small integral membrane protein 13)
- RIN1 (Ras and Rab interactor 1)
- CCDC163 (CCDC163 homolog)
- APOBEC3F (apolipoprotein B mRNA editing enzyme catalytic subunit 3F)
- PIRT (phosphoinositide interacting regulator of transient receptor potential channels)
- OTOA (otoancorin)
- TMEM204 (transmembrane protein 204)
- CTSS (cathepsin S)
- MARCHF10 (membrane associated ring-CH-type finger 10)
- RIF1 (replication timing regulatory factor 1)
- ZNF534 (zinc finger protein 534)
- LY6G6C (lymphocyte antigen 6 family member G6C)
- GLB1L2 (galactosidase beta 1 like 2)
- ZSWIM5 (zinc finger SWIM-type containing 5)
- EPC2 (enhancer of polycomb 2)
- AHDC1 (AT-hook DNA binding motif containing 1)
- LAMB1 (laminin subunit beta 1)
- BMP8A (bone morphogenetic protein 8a)
- ZNF609 (zinc finger protein 609)
- KCNC4 (potassium voltage-gated channel subfamily C member 4)
- GPA33 (glycoprotein A33)
- CFAP61 (cilia and flagella associated protein 61)
- ABO (ABO, alpha 1-3-N-acetylgalactosaminyltransferase and alpha 1-3-galactosyltransferase)
- SPTAN1 (spectrin alpha, non-erythrocytic 1)
- ZFPM2 (zinc finger protein, FOG family member 2)
- MORN2 (MORN repeat containing 2)
- RAB21 (RAB21, member RAS oncogene family)
- DAXX (death domain associated protein)
- ACVR1 (activin A receptor type 1)
- SRP9 (signal recognition particle 9)
- CAMKMT (calmodulin-lysine N-methyltransferase)
- TMEM141 (transmembrane protein 141)
- LRRC8E (leucine rich repeat containing 8 VRAC subunit E)
- RFK (riboflavin kinase)
- SOWAHD (sosondowah ankyrin repeat domain family member D)
- CD53 (CD53 molecule)
- CELA2B (chymotrypsin like elastase 2B)
- NPIPB7 (nuclear pore complex interacting protein family member B7)
- RRP12 (ribosomal RNA processing 12 homolog)
- CDC16 (cell division cycle 16)
- FIG4 (FIG4 phosphoinositide 5-phosphatase)
- MED4 (mediator complex subunit 4)
- KHDC4 (KH domain containing 4, pre-mRNA splicing factor)
- AFF2 (ALF transcription elongation factor 2)
- PTK2 (protein tyrosine kinase 2)
- PLXDC1 (plexin domain containing 1)
- SMTNL1 (smoothelin like 1)
- PDE2A (phosphodiesterase 2A)
- GLP1R (glucagon like peptide 1 receptor)
- ATP10D (ATPase phospholipid transporting 10D (putative))
- COLQ (collagen like tail subunit of asymmetric acetylcholinesterase)
- GMFB (glia maturation factor beta)
- WDR31 (WD repeat domain 31)
- NBPF8 (NBPF member 8)
- ITPRID1 (ITPR interacting domain containing 1)
- RAMP3 (receptor activity modifying protein 3)
- BAP1 (BRCA1 associated deubiquitinase 1)
- APOA1 (apolipoprotein A1)
- REEP3 (receptor accessory protein 3)
- RBKS (ribokinase)
- DYDC1 (DPY30 domain containing 1)
- PAIP2 (poly(A) binding protein interacting protein 2)
- A2ML1 (alpha-2-macroglobulin like 1)
- GPR107 (G protein-coupled receptor 107)
- DVL3 (dishevelled segment polarity protein 3)
- ST6GAL1 (ST6 beta-galactoside alpha-2,6-sialyltransferase 1)
- CAMK4 (calcium/calmodulin dependent protein kinase IV)
- MRPL21 (mitochondrial ribosomal protein L21)
- GGPS1 (geranylgeranyl diphosphate synthase 1)
- POLQ (DNA polymerase theta)
- RBM6 (RNA binding motif protein 6)
- TBCA (tubulin folding cofactor A)
- FBXO2 (F-box protein 2)
- OGN (osteoglycin)
- ZNHIT6 (zinc finger HIT-type containing 6)
- CLTC (clathrin heavy chain)
- GPR135 (G protein-coupled receptor 135)
- TMEM237 (transmembrane protein 237)
- TNFSF13B (TNF superfamily member 13b)
- RAD23B (RAD23 nucleotide excision repair protein B)
- IL17RD (interleukin 17 receptor D)
- CTTNBP2 (cortactin binding protein 2)
- DTNB (dystrobrevin beta)
- STAG1 (STAG1 cohesin complex component)
- ZFR2 (zinc finger RNA binding protein 2)
- LRCH3 (leucine rich repeats and calponin homology domain containing 3)
- ADRA1D (adrenoceptor alpha 1D)
- KIF25 (kinesin family member 25)
- XRCC4 (X-ray repair cross complementing 4)
- IFT172 (intraflagellar transport 172)
- GOLIM4 (golgi integral membrane protein 4)
- ZDHHC13 (zDHHC palmitoyltransferase 13)
- SACK1E (scaffolding CK1 anchoring protein E)
